Organism: Homo sapiens
Source: Enrichr library LINCS L1000 Chem Pert
Set type: genes differentially expressed after treatment with a drug or compound
Resource: https://clue.io/

Up-regulated or higher (38):
ACSF2, ADAMTS8, AGO2, AKR1C3, ALG12, ANK1, ARID5B, ARIH1, ATF2, ATP5F1D, BAZ2A, CAPN10, CCNA2, CDH3, CDHR1, CLCN7, CLPX, CTDSP2, CYP2R1, DLGAP4, DSG2, DTNA, ERG, ERLIN1, GOLGA2,
GPER1, JPT2, MEAK7, NAXD, NOTCH1, PPP2R5D, RAP1GAP, SKIC2, SORBS3, SYK, TGFB2, XBP1, ZNF512B

Down-regulated or lower (30):
- CBX8 (chromobox 8)
- COASY (Coenzyme A synthase)
- PCBD1 (pterin-4 alpha-carbinolamine dehydratase 1)
- RAI14 (retinoic acid induced 14)
- KRT10 (keratin 10)
- NALF2 (NALCN channel auxiliary factor 2)
- DPY19L2P2 (DPY19L2 pseudogene 2)
- GABBR1 (gamma-aminobutyric acid type B receptor subunit 1)
- C1QBP (complement C1q binding protein)
- ASGR2 (asialoglycoprotein receptor 2)
- BRCA2 (BRCA2 DNA repair associated)
- BRD3OS (BRD3 opposite strand)
- COPB2 (coat protein complex I subunit beta 2)
- LSM14A (LSM14A mRNA processing body assembly factor)
- BZW1 (basic leucine zipper and W2 domains 1)
- APOC4 (apolipoprotein C4)
- COPE (coat protein complex I subunit epsilon)
- GPR22 (G protein-coupled receptor 22)
- EED (embryonic ectoderm development)
- SBSPON (somatomedin B and thrombospondin type 1 domain containing)
- ICAM3 (intercellular adhesion molecule 3)
- BTC (betacellulin)
- CCNF (cyclin F)
- DTNB (dystrobrevin beta)
- CHMP6 (charged multivesicular body protein 6)
- NR5A2 (nuclear receptor subfamily 5 group A member 2)
- AHCYL2 (adenosylhomocysteinase like 2)
- CD320 (CD320 molecule)
- HEMK1 (HemK methyltransferase 1, mitochondrial release factors N(5)-glutamine)
- CFLAR (CASP8 and FADD like apoptosis regulator)

Gene set: CPC007 VCAP 6H-wortmannin-10.0
